Gene list: GR-206
Species: Homo sapiens
Database: Enrichr library LINCS L1000 Chem Pert Consensus Sigs
Set type: genes differentially expressed after treatment with a drug or compound
Resource: https://maayanlab.cloud/sigcom-lincs/#/Download

Up-regulated or higher (247):
SUB1, NFKBIA, SOD3, BCL7A, COPS7A, CLDN7, PRPF19, PSMB8, ZNF586, PLA2G2D, NTRK2, GMNN, VTI1B, MAGEA12, AKAP12, SPRED2, CD40, BCL11A, RHOBTB3, IFT57, RGCC, CDC42EP4, KHNYN, WFDC2, ADO,
NR1H2, MMP9, PLPP2, OLFM1, RBM47, HOXB7, PDGFRA, MSMB, RAB25, FXYD6, TCF4, SEC14L1, CLDN4, SUV39H1, EHF, NLRP2, LUM, SOBP, HILPDA, CXCL10, SLC12A2, BUB1B, PEA15, CD1B, SELENOT,
ECD, VAPB, EIF4E, MKNK1, TMT1A, PLCB1, QTRT2, EPHB2, TNFSF10, LAMA4, EGR1, SERPINF1, RAB2A, TIMM17B, PSME3, TACSTD2, CSK, TRIM2, DNAJA3, CPM, LYPLA2, TMEM165, EXOSC4, GNG11, AMD1,
CNN3, PDE9A, CIAO3, ME2, EIF4A1, B4GALT3, NELL2, MFAP4, VTCN1, LPAR6, TNFRSF4, NUDT4, ENPP2, FGFR2, RCAN2, BPIFA1, B4GALT5, CD248, AP2M1, EIF1AY, UBE2N, NPTN, ID3, SEMA4A, TENT4A,
HOXB13, CISD1, RAB11FIP1, PLAGL2, FASTKD3, BAZ1A, EFHD1, PRPF4, RIN2, MLF2, NEDD9, FXYD3, RNF138, BIRC5, TBL1XR1, TSPYL5, SCRG1, PIK3CA, ACKR3, FOXA1, TMPRSS2, KRT15, CD200, DIO2, NETO2,
MEAF6, PDLIM7, JAM3, TRAFD1, ITPR1, CDC20, GPX1, TOP2A, LY75, ATP6V1A, HSPB8, SMYD3, PIK3C2B, DPYSL3, PTGDS, KDM5D, SLC25A11, CRIP1, NCK2, HOXB6, ID1, WSB2, ID4, PIP, MAGEA3,
ARF3, STX12, WNT2, ADAM19, KIAA0040, KMO, CTPS1, MX1, IGFBP5, FBXO28, IL13RA2, TSPAN13, RAD23A, KRT23, SDC2, CHST2, HOXC6, MAGEA6, TWF1, CKB, CANT1, UBE2M, APOD, MRPL42, MMD,
HEY1, BANK1, FRZB, POLE2, PRSS8, PCLO, BPGM, PKIA, GRHL2, ALDH1A2, PSMB9, CD34, TMEM158, SMAD1, BTBD3, TIMM9, KRT7, KRT19, CORO1C, KRT13, SPARCL1, MARK1, IL1R1, CCDC86, PALLD,
RPS6KA5, SCNN1A, GBP1, FABP6, LGALS3BP, EIF4G1, PLPP3, PRR7, PRAME, MPZL2, MAP3K4, KCNK3, FBLN1, MARCKSL1, RRM2, SORD, NIT1, CCNE1, THY1, PARM1, MAGEA11, PRKD3, EPHA3, ITGAE, P2RX5,
ALDH1A3, UCK2, DHRS2, MED28, TFRC, CLDN3, ANP32A, GTPBP8, EIF5A, IRF8, LPAR1, SASH1, KCNJ2, IGF2BP3, HMGCS2, EGLN3, ST14, PRKAR2B, CBX6, BIK, MME, PTGES

Down-regulated or lower (246):
AAMDC, ABCA8, ABCC3, ACACA, ACAT2, ACD, ACSL3, ACTA1, ADK, AGTR1, AHNAK2, AK1, AKR1B1, AKR1C1, AKR1C2, AKR1C3, ANXA1, ANXA4, ANXA5, AP1S2, APOC1, ASPN, ASS1, ATP5MC2, AZU1,
BAG3, BBOX1, BCAT1, BGN, BHLHE41, BMP6, BTG1, CAMLG, CAP2, CAST, CCNG2, CD36, CD55, CDC25B, CDK5RAP3, CDKN1B, CFB, CHAC1, CHI3L1, CITED2, CLC, CLIC5, COBLL1, COQ8A, CPA3,
CRELD2, CST7, CTH, CTSE, CTSG, CTSV, CTSW, CXADR, CYBRD1, CYP51A1, CYTL1, DAPK1, DDIT4, DEFA4, DEFB1, DEPTOR, DHCR24, DHCR7, DNAJB4, DOK5, DSP, ECM1, EIF3A, ELANE, ENPP1,
EPX, FADS1, FAH, FAM117A, FBP1, FBXL12, FDFT1, FDPS, FGB, FGF9, FGG, FLRT2, FMO5, FN1, FOXD1, FOXO4, FXYD5, GADD45B, GAS2, GOLGA8H, GRB14, GRN, HDLBP, HERPUD1, HLA-DPB1,
HLA-DQA1, HMG20B, HMOX1, HOMER3, HOXD1, HP, HPGD, HSD17B11, HSPA1A, HSPA6, IDI1, IER5, IFITM2, IFRD1, IGFBP1, INSIG1, ITGB4, JOSD1, KLHDC2, KLHL41, KLK5, KRT16, KRT6A, KRT6B, LCN2,
LPIN1, LSS, LTF, LYPD1, LYST, MAP1LC3B, MAP2K5, MCOLN1, MCTP1, MICAL1, MINPP1, MMP3, MPO, MPST, MS4A4A, MSN, MST1, MUC5AC, MYH3, MYO5C, MYOZ2, NDRG1, NEU1, NMRK1, NPC2,
NPIPA1, NQO1, NR1D2, NR4A2, NSDHL, NXF1, OLA1, OPHN1, OSBPL3, PAK1, PAN2, PBX3, PCK1, PDCD4, PDZK1, PDZK1IP1, PEG3, PER3, PHKA1, PIK3IP1, PILRB, PLK1, PLS3, PNRC1, POLD2,
PRG2, PRTN3, PTX3, QPRT, RASA4, RBKS, REEP5, REG1A, RGS1, RHOBTB1, RNF103, RPL36, RPS25, S100A10, S100A7, S100A8, S100A9, S100P, SARAF, SAT1, SCD, SEC11A, SEC31A, SELPLG, SEMA3B,
SERPINB1, SERPINH1, SIRT5, SLC27A2, SLC39A14, SLC46A3, SLC4A4, SLC6A14, SLC75A1, SLC7A11, SLF2, SMC1A, SMPX, SOX9, SPINK2, SPR, SPRR1B, SQLE, SRGN, SRPX, SSR4, STC1, SULT1C2, SUPV3L1, SYNE1,
TANK, TBC1D31, TENT5A, TM4SF1, TM4SF4, TMEM187, TMEM97, TNNT1, TNNT2, TOM1L1, TPP1, TST, UBE2B, UPP1, UQCRB, VDAC1, VNN1, WDR19, WIPI1, WT1, XBP1
